# BRD-K11054031

Organism: Homo sapiens
Source: Harmonizome dataset LINCS L1000 CMAP Chemical Perturbation Consensus Signatures
Set type: small molecule perturbation
Association: gene-small molecule associations by differential expression of gene following small molecule perturbation
Measurement: gene expression by L1000 assay

Increased expression (335):
CINP, TRIAP1, HBB, PAK1IP1, ACOT9, PRLH, ADRB1, SNRPB, HOXD12, FGF3, LRRC3, NXT1, SCNN1D, NFU1, CBX3, NSL1, DRG1, ONECUT2, ITGAE, BIRC5, PRDM8, PITX3, EIF4A1, OMP, POU3F3,
MRPL41, PARPBP, CCAR2, NEUROG3, PPP1R37, CACNA1S, H1-3, LRRC20, OPRM1, LHX5, BCL7C, DTYMK, ANKRD2, GZMM, FBXO24, HBQ1, PSMA4, POU6F2, LFNG, GRK1, SIVA1, TSSC4, SURF2, NUBP2, LYRM1,
DUSP21, GGPS1, GSC2, RAB40AL, VSX1, COPS7B, IDH3B, HAUS7, SGCB, TLX3, H2BC11, EMC6, TIMCC, PMS2P4, PPP1R2C, SAA3P, OR3A2, FKBPL, H3-4, ZNF613, H1-1, C1orf216, FNDC8, FSCN2, MAPK4,
KRT36, LIM2, GABRG3, ARHGAP28, EIF4E, CCK, FOXL1, TEX13A, GRTP1, PRSS50, HIC1, ELOA2, GP9, TIPIN, NTN3, PRICKLE3, CABP2, DNAH17, KLHL7, NEUROG2, ITPA, UBE2D4, NFE2, MRPL58, NPM3,
CATSPERG, NCBP2, GJA5, CRYGC, LBX1, SLC2A8, POLR2H, MRPL2, NPFFR1, MRPL24, RNF25, THYN1, RWDD2B, EXOSC9, GNRH2, ZMYM1, MRM1, SHH, ZNF771, CDH9, MRPL20, H1-5, MCMBP, VAX2, ZSCAN12,
SHANK1, ADGRB2, THAP3, TMEM106C, DNAJC8, SCNM1, HTR1A, LAGE3, EFNA2, NPHS1, MYLK3, FARS2, GRIN2D, SEPTIN7, SOX14, PCDHGA1, NPBWR2, FEZ1, SCN2A, HOXB8, PAX3, ATP5MJ, S1PR4, MMP17, SLC1A7,
INSL6, MED31, SDHAF1, ATXN7L1, HIGD1B, DKK4, TYROBP, ZNF391, NT5M, HOXB13, GNAT1, IL18BP, GTF3A, POU4F3, UBL4A, SMS, LINC01587, RIMS1, KCNC4, MED27, OPRD1, RNASEH2A, CACNA1F, MYH1, PAX7,
ZNF35, PYGO1, CPLX2, SPTB, JPH3, EMID1, KCNQ4, SNAPC2, ETV2, AAGAB, ZMAT5, ASCL2, GEMIN6, CMC2, CRYBB3, EIF5A2, FRMD1, ABHD8, COA7, TSKS, CLIC1, NUDT1, ABO, PRPS1L1, CDKN2C,
DRG2, KCMF1, PPP2R3C, NUP88, DCTPP1, MYT1L, RAB9BP1, MRM2, FAM162A, GPD1, RLN1, AANAT, ITPKA, NUP37, SYNGR4, ESRRB, ETF1, FANCE, DDN, PRDM16, CAV3, CHRNA4, ASIP, LSM2, NEUROD4,
DIMT1, AIMP2, SLC39A1, MBD3, ATP2A1, DENND1A, LLPH, HRC, NPPC, COQ2, CCIN, TIMM8A, KCNH1, ROBO4, CXCR2, NCS1, SPC25, DUSP13B, VCX2, NTN1, H4C7, TRMT61B, NKX6-1, TBCCD1, CENPA,
BORCS8, SGCA, EEF1AKMT2, RAB11B, VWA7, FGF20, LYL1, HCRT, SGF29, NCR1, EIF2S1, RPE65, HBD, SNCB, PLA2G2E, CHRNE, HOXD9, TMEM177, SCRT1, RBL1, CTAGE11P, S100G, GIPR, TDP1, EXTL1,
METTL9, PSMA6, TEX28, SPI1, KCNQ2, CLSPN, TIPRL, MLLT1, NHP2, HUS1, ASIC2, FOXB1, ASNSD1, SCN1B, PCDHA10, LINC01565, NEU2, TRAPPC8, WDR25, ADAMTS8, RHOC, BPNT1, RLIG1, SLC24A2, FKBP3,
METTL22, BNIP1, PLEKHF1, AP4M1, ACTN3, COMMD9, RTCB, IRGC, PTMS, ACHE, EIF4E2, EGR1, GPR32, MYL6B, TACO1, TREX2, WNT3, SCN5A, TRAPPC3, LILRP2, GPR135, ORC5, POLE2, AGAP2, OR2J3,
OR2J2, MPG, SLC25A46, XPA, PRAMEF11, HCRTR2, TRMT9B, LY6G6D, JPH2, BPY2

Decreased expression (240):
HSP90B1, PDIA4, PCK2, DIP2C, PABPC1, BBS1, CLCN6, SEL1L, KTN1, COPA, ZNF274, SEL1L3, AKAP9, SEC63, WDR19, ECHDC3, HMBOX1, TPP2, HSPA5, ZMYND8, RSRC2, HERPUD1, CRELD2, SETD5, ANKRD11,
TMEM131, SMC3, CALCOCO1, DTX4, HYOU1, BLTP1, EIF6, FNDC3B, CHD4, ACSL3, LRPAP1, CDK2AP2, RPS11, FRYL, MCM2, WDR59, MCOLN3, EZR, MAN1A1, MLEC, INSR, PDIA6, RPS20, SLC43A1, TUT4,
MBD4, RBM26, YTHDC1, XPC, DERL1, SNX1, SLC35B1, MLXIP, POU2AF1, MTMR4, EEF1A1, ATP2A2, SEC62, SCAF8, MAN2B2, EP400, GLG1, MKNK2, RBM5, DOCK10, ZBTB40, VPS13B, GPATCH8, NACA, HSPH1,
STX16, ZDHHC11, ABCA1, PILRB, SON, AP3B1, KLHL3, EP300, TAF1D, AHSA1, SQLE, ZNF281, FGF9, MAN2A1, HERC1, VCP, ZNF224, CPEB1, PLCE1, CNNM2, VAMP1, ERCC5, ATF7IP, GSTA3, PNRC1,
ANKS1A, CAPN7, NPIPA1, CREB3L2, YWHAB, FNBP4, USP24, SLC38A1, GRB10, RGP1, SYNE1, WRN, HSPD1, RASA4, MBTPS1, RPN2, OSBPL1A, HSPA13, HUWE1, AHCYL1, ELMO1, TMEM243, CSNK2A2, NCOA3, SCD,
LSS, SEC16A, KLF9, HLA-DQA1, KATNIP, PHC1, BAG3, MBNL2, SYF2, TULP4, TRAPPC10, BTN2A2, CLASP1, OAT, CD27, FBXL14, SERINC1, PHGDH, ITSN2, TP53BP2, ABCG1, ANKRD17, TNS1, TXNRD1, DNAJB9,
CRELD1, ZSWIM8, KIF13B, DOCK9, SEMA4D, TIMP3, TPR, MCCC2, RBM6, MCF2L, PEX1, AMT, AGR2, SETD4, ADAMTSL3, LINC01963, VPS13C, WASHC5, ACO2, AP3D1, CEP350, FCHSD2, TSC1, ROCK1, PHF8,
MAP1A, PER1, PI4KA, PHF21A, MED23, WIPF2, HIPK1, PABPC4, PRKD2, CD164, CLCA2, PRPF8, COPB2, DENND4C, CARD8, HTATSF1, COL6A1, TASOR2, CES3, TRRAP, CCDC28A, XBP1, PCF11, NUCLEOLIN, SDF2L1,
PUM1, PITRM1, TSC22D3, TTC3, HERC2, FNDC3A, PKD1P1, GPBP1L1, SLBP, DAAM2, DHX38, PHF3, RNF4, ZNF227, ZBTB24, HSP90AB1, ECHDC1, SATB1, TRANK1, ZNF331, CUX1, NKTR, CWC25, POU2F1, VWA8,
PYGL, MANF, JAK1, ST6GAL1, AARS1, TPCN1, BCLAF1, ZKSCAN1, RBBP6, IFFO1, RNMT, DDIT4, RFC1, NFKB1, SLC1A4
